LJP009 HA1E 24H-dasatinib-0.37
Homo sapiens, Enrichr library LINCS L1000 Chem Pert

Set type: genes differentially expressed after treatment with a drug or compound
Resource: https://clue.io/

Up-regulated or higher (67):
ABCC5 ADD3 ALDH5A1 ANXA4 AOC1 BEX3 BLNK BST2 BTBD3 C1R C2CD5 CAMK2N1 CCN3 CDKN1B CDKN2C CHAC1 COL3A1 CPM CXADR DDIT4 DNPH1 ENPP4 GALC GOLGA8A GOLGA8H
GPNMB GUSB H2BC5 HLA-C HLA-DPA1 HLA-F HNMT HOXA5 IFI27 IFIT1 IFIT3 IFITM1 KLF4 LAPTM4B LGALS3 LGALS3BP LOC728855 LXN MKNK2 MOAP1 NPY1R NR1D2 NR1H2 OLFML2A P4HTM
PDCD4 PEG3 PLEKHA5 PURA RPS4Y1 SERPINA1 SKAP2 STAR TRIM22 TXNIP UBR7 VDAC1 VNN1 WWTR1 ZBTB35 ZBTB38 ZNF331

Down-regulated or lower (58):
CYB5A GAL PIP METTL22 ANPEP FKBP11 P4HA2 GPRC5A CDC42EP3 FERMT2 UCHL1 HAPLN1 FABP5 FAM171A1 SPRR1B PRKAG2 LOX IL1RN CNN3 SERPINE1 EIF4G1 THBS1 BNIP3 FHL1 JMJD6
KLF7 CD200 TGFBI IER3 IPO13 KRT14 ZBTB18 MSMO1 TGM2 HMGCS1 S100A9 PRKCH GOLT1B PRL KRT7 IQGAP1 RCAN1 NPDC1 IGFBP3 RHCG CALD1 INHBA PALLD KDELR2 COCH
TPM4 LRRC59 CA12 PRSS23 PNP PYCR1 PCOLCE2 ADAM12
